Organism: Homo sapiens
Source: Enrichr library LINCS L1000 Chem Pert
Set type: genes differentially expressed after treatment with a drug or compound
Resource: https://clue.io/

Up-regulated or higher (63):
ABI2, ACO2, ADCY3, ASCL1, ATP6V0A2, ATP6V0E1, B3GNT3, BAZ2A, BRD3OS, C5, CALM1, CASP6, CBLL1, CCDC144A, CCNA2, CLASP2, CLCNKB, CLEC4A, CUL5, CYLD, CYP1A2, CYTH1, DHX15, DNAJA2, DST,
DSTNP2, EDA, EDNRB, EHD2, ELP4, EPOR, EXD3, FBXO24, FMO5, FRS2, FZD9, GABBR2, GBE1, GNG5, GPER1, HLA-DMB, INF2, ING1, IPPK, IRS4, ITGB4, KBTBD11, KLHL27, LIMK2, LMO4,
LSM14A, MARS1, MNAT1, NPHP4, PLA2G2E, PMAIP1, PPP1R14D, PRMT8, RPAIN, TAX1BP1, TBC1D31, TM4SF1, TOR1AIP1

Down-regulated or lower (103):
ADAM18 ADAMTS7 ADGRB3 ADGRE3 AKR1B1 AKT1 ALAD ALOX12 ALOX12B AMD1 AMH ANGPTL2 AP1M2 APC2 APOA1 APOE ARL1 ARL4C ARPC2 ASIC2 ASNS ASS1 ATP6V1D BMP1 BTBD7
BZW1 C8orf44 CACNA1I CADM4 CALU CARMIL1 CCL18 CCL19 CD36 CDC40 CDKN2D CHD9 CHST3 CIAO3 CIZ1 CNOT4 COASY COL5A1 CREBL2 CROCC CRYGA CTDP1 DDOST DDX27 DEGS1
DFFB DNAJC1 DTNB EED EIF2B3 EIF4EBP1 ERN1 EXT2 F11R FAM149B1 FAM50A FGF18 FOLH1 FXYD3 GABRG2 GAPDH GFI1B GFRA2 GGTLC2 GIP GMIP GPX7 GRIN2C GRN GTF2E2
GUCY1A2 H2AC6 HAL HEMK1 HFE HLA-DMA HNRNPAB HOMER2 IGFBP1 IGFBP2 IKBKE LDAH LINC01565 MTNAP1 PDIA6 PLEKHH3 PTPRC PXN RNMT RPS6KA1 SACK1E SH3BP5 SLC37A4 SMC4 STAT5B
TRAM2 XBP1 YJU2

Gene set: CPC006 HCC515 24H-pp-110-22.2
